# Smug1 Telomere Telomerase End-Processing GSE116580 1

Organism: Homo sapiens
Source: Enrichr library RNAseq Automatic GEO Signatures Human
Set type: genes differentially expressed between conditions of a GEO RNA-seq study

Up-regulated or higher (250):
AARS1, ABCA1, ABCF2, ABHD12B, AC007325.2, AC010970.2, AC138969.4, ACOT11, ADCY1, ADM2, AEBP1, AEN, AKNA, ANKRD11, ARID1B, ARL6IP1, ASNS, ASS1, ATF3, ATF4, ATF6B, ATXN2L, B4GALNT2, BCLAF1, BEST1,
BLTP3A, BMP7, BNIP3, BTG2, CABYR, CALB1, CARS1, CBS, CCDC50, CCND2, CDC42EP1, CDH10, CDKN1A, CEBPB, CHAC1, CHPT1, CLIC4, CLN6, CNOT1, CNOT12, CNTNAP2, CTCFL, CTH, DCAF12L2, DDIT4,
DDR2, DOK3, EEF2, EEIG2, EGR1, EGR3, EIF1, EIF2S2, EIF3CL, EIF4EBP1, EPHA3, EPRS1, ERVW-1, EYA1, FAM124A, FCGRT, FLT1, FOSL1, FOXN3, FYN, GABRP, GARS1, GBA1, GPRASP2, GPT2,
GRINA, GRPEL2, HAX1, HERPUD1, HHIP, HHLA1, HOXA13, HOXB9, HRK, HSPA9, IARS1, INA, INHBE, INTS1, ISL2, JDP2, KIAA1328, KLF10, KLF11, KRT8, LAMA4, LAMA5, LAMC3, LIF, LONP1,
LRATD1, LRPPRC, LRRC8D, LRRK1, LRRN1, LTB4R2, MACF1, MAP1B, MAP2, MARS1, MBNL3, MET, MIPOL1, MNMIP1, MOBP, MT-CO1, MT-ND5, MT-ND6, MTHFD2, MTRNR2L12, MTRNR2L8, MYO3B, MYO5C, NARS1, NCOA3,
NCR3LG1, NCSTN, NEDD4, NFE2L1, NHSL1, NOL9, NUDT11, NUP98, OAS2, OGT, OLFML3, PAQR3, PAX6, PCDH11X, PCDH19, PCDH7, PCDHB5, PCDHGC3, PCK2, PDCD11, PDE8A, PDGFRA, PDPR, PGR, PHGDH,
PIK3AP1, PLBD2, PLCB1, PLXNA1, POF1B, PPP1R10, PRKDC, PRLR, PRPF3, PRR16, PRSS12, PSAT1, PTGER3, PTPN13, PTPRU, PYCR1, RAB15, RASEF, RBM4, RCC2, RGL3, ROBO2, RTL8B, SARS1, SESN2,
SGPL1, SH2B3, SHISA3, SHMT2, SHROOM1, SLC12A3, SLC16A1, SLC1A4, SLC1A5, SLC38A1, SLC38A2, SLC39A14, SLC3A2, SLC43A1, SLC6A9, SLC7A1, SLC7A11, SLC7A3, SLC7A5, SLIT1, SLITRK2, SLITRK3, SMIM10L2A, SOBP, SOD2,
SOX2, SOX21, SRSF6, ST6GAL1, STC1, STC2, STK40, STON2, STRA6, SYCP3, SYN3, SYNE2, SYNPO2, SYT6, TACC2, TAL1, TARS1, TES, THRB, THSD4, TIMM44, TMEM143, TMEM212, TRABD2A, TRBV27,
TRIB3, TSC22D3, TSEN15, TTC28, TXNDC12, TXNIP, UBR4, ULBP1, ULK1, UST, UTRN, VEGFA, VLDLR, WARS1, XBP1, XPO5, XPOT, YARS1, ZBED3, ZCCHC8, ZFAND5, ZNF331, ZNF460, ZNF518B, ZNF532

Down-regulated or lower (250):
NRXN2, PXDN, FXYD6, JUP, LSS, ARK2C, SLC25A1, ANGPTL2, MAP3K10, SLFN11, PPP2R5D, ARHGAP4, SEPTIN3, EFS, FTH1, FADS1, TUBA1B, SEPTIN5, GTSF1, CRLF1, RNFT2, ARX, KCNQ2, PARVB, H2BC15,
STAC2, LPIN3, ATP10D, MATK, FOXF1, MRC2, TFE3, CCDC106, PROCR, BST2, RGMA, CACNG7, ADGRB2, FBXO17, TLE5, NME4, DTX1, CDC42EP4, MAZ, NQO1, IRAK1, SDK1, DAP, SHFL, INSIG1,
FOXG1, SRRM1, KIF1A, TKFC, PTMS, HMGA1, CELSR2, FGFR4, SERPINB9, ACTMAP, CNTFR, PCBP1, PEG10, SCD, WIPF3, LRRC20, DNM1, MMP15, FTL, CDH6, CYP26B1, PDE10A, DUSP1, LRRTM3, GSTP1,
SELENON, ADGRB1, PCDH1, LINGO1, LARGE1, LBH, TP53I11, CHRDL1, ACTG1, MORF4L2, PCIF1, HLA-A, TUBB, FRMD4A, KLF16, HCFC1, THBS3, MSN, AGBL5, HSPA8, C1R, ANXA2, FLNA, SEMA6B, HSPB1,
C1QL1, FDPS, DHCR24, MFNG, FAM20C, FAM219A, DCLK1, FADS2, HSPH1, EFNB1, NSG1, LZTS2, ID1, REEP2, TUBB3, GNAS, ID2, PPP1R18, ARHGEF6, SMARCD3, ZMYND8, YIF1B, BRSK2, MSMO1, RFLNB,
B3GAT1, ZC3H6, RHBDF1, ZNF692, DPP7, SMAD6, MACROH2A2, PML, LRFN4, MAP7D1, MAML3, CENPV, GASK1B, IGSF9B, H2BC17, FAM117A, EMSY, KIF3C, LRP3, CCND3, SLC29A2, MAGED1, EEF1A2, RASA3, ENTREP3,
PALM2AKAP2, PCDH18, SLC38A5, ENO2, PNPLA3, SLC2A4RG, PAK3, SCUBE3, LGALS1, VASH1, SALL2, LDLR, MEX3D, UBE2E3, MN1, ID3, PPP2R2C, TIMP1, PRDM16, KCNH2, SCARB1, KCND3, MTA3, THBS1, PLCG1,
TUBA1A, CCN1, MAST3, FBRSL1, TPM1, NIPSNAP1, ABCA2, FAM78A, NDC80, FOSB, EPB41L4B, REPIN1, DMKN, TEAD3, PLP2, SBK1, CYBC1, PMP22, IGSF1, MAMLD1, NEDD4L, FSCN1, CAPN6, ARHGAP6, PTMA,
B4GALT2, CNN2, PLCE1, MLLT11, CXXC1, TMEM52, AC009950.1, SLC43A3, UAP1, LITAF, SLC29A4, GABRA5, H2AC17, GNAI2, MAST1, PRICKLE3, IDH2, HES7, FDFT1, TUBA4A, ACTB, POU5F1, TAGLN2, TOX3, PIAS3,
RHOF, DDAH1, ARHGEF4, SH3BGRL3, CORO2A, FKBP10, RBM14-RBM4, PODXL, FBLN1, ELAVL1, MGAT4B, SEPTIN9, FILIP1, TC2N, NOTCH3, LPCAT4, FBXL16, PCYT2, CLU, CHCHD10, HCFC1R1, CNN3, LIX1L, NECTIN1, EFHD1

Study: GSE116580
